# aminophenazone-2060

Organism: Homo sapiens
Source: Harmonizome dataset CMAP Signatures of Differentially Expressed Genes for Small Molecules
Set type: small molecule perturbation
Association: gene-small molecule associations by differential expression of gene following small molecule perturbation
Measurement: gene expression by microarray

Increased expression (99):
PTHLH FLOT1 EFNA3 MAP2K5 ZNF222 CASKIN2 TMEM63A IFT27 TFDP2 C2orf68 ASPSCR1 RNF126P1 ZNF34 SERPINB8 EEA1 ERN2 NEK11 CPNE7 HMG20B PTCRA MTAP TRAF4 FAM13A ZNF358 WBP4
PPBP ABHD17B ECE1 MX1 RPS6KA6 PLEKHM1 SPSB3 GPR4 RWDD2A KDM4C FGFR4 FCMR ZBTB22 RPS9 JUND MED28 SHFL ARTN PTP4A3 CLCN3 DOHH CPED1 OR7E47P APBB1 FAM174B
ANKRD13C-DT CAMTA2 LIG3 RNF24 USP27X RHOBTB2 ZNF500 NRF1 EXOC6B FOXD1 KCNJ8 ETAA1 RNASET2 GDPD3 U2SURP NAAA RRN3 LRFN3 MBNL2 RNF31 RAB6A DNAJB5 UBQLN4 TAGLN3 AP5Z1
SMPD2 CDKN1C PCYT2 CTNS ADA MTMR2 CCL20 ALPK3 FZD3 DLG3 PI4K2A HOXC8 TTC38 OGFOD2 CHRNA1 GJC1 SULT1A2 GALK1 APOL2 PROSER1 ZFPL1 ABCC3 FNBP1 TXNRD2

Decreased expression (99):
- PSENEN (presenilin enhancer, gamma-secretase subunit)
- NPY1R (neuropeptide Y receptor Y1)
- STAG3L4 (STAG3 cohesin complex component like 4 (pseudogene))
- CPSF7 (cleavage and polyadenylation specific factor 7)
- HIRA (histone cell cycle regulator)
- TBL3 (transducin beta like 3)
- MATCAP2 (microtubule associated tyrosine carboxypeptidase 2)
- C8ORF60
- CRYBA2 (crystallin beta A2)
- LMNB1 (lamin B1)
- CNKSR1 (connector enhancer of kinase suppressor of Ras 1)
- ERF (ETS2 repressor factor)
- BPHL (biphenyl hydrolase like)
- IL4R (interleukin 4 receptor)
- KRT86 (keratin 86)
- OGFRL1 (opioid growth factor receptor like 1)
- IFT56 (intraflagellar transport 56)
- RPUSD2 (RNA pseudouridine synthase domain containing 2)
- TMOD3 (tropomodulin 3)
- LOC100272216
- STAG3 (STAG3 cohesin complex component)
- MAGEF1 (MAGE family member F1)
- ZNF415 (zinc finger protein 415)
- USB1 (U6 snRNA biogenesis phosphodiesterase 1)
- DLL3 (delta like canonical Notch ligand 3)
- SIX1 (SIX homeobox 1)
- POMT2 (protein O-mannosyltransferase 2)
- EGF (epidermal growth factor)
- TMEM209 (transmembrane protein 209)
- PNRC1 (proline rich nuclear receptor coactivator 1)
- RCAN3 (regulator of calcineurin 3)
- NUBP2 (NUBP iron-sulfur cluster assembly factor 2, cytosolic)
- WNT10B (Wnt family member 10B)
- MNX1 (motor neuron and pancreas homeobox 1)
- RGP1 (RGP1 partner of RAB6A GEF complex)
- TINAGL1 (tubulointerstitial nephritis antigen like 1)
- DMTF1 (cyclin D binding myb like transcription factor 1)
- CLCN2 (chloride voltage-gated channel 2)
- PCSK7 (proprotein convertase subtilisin/kexin type 7)
- CPEB1 (cytoplasmic polyadenylation element binding protein 1)
- FHIP2B (FHF complex subunit HOOK interacting protein 2B)
- TRIM62 (tripartite motif containing 62)
- CD70 (CD70 molecule)
- HOXB9 (homeobox B9)
- PPP3R1 (protein phosphatase 3 regulatory subunit B, alpha)
- MPP3 (MAGUK p55 scaffold protein 3)
- HYI (hydroxypyruvate isomerase (putative))
- TINF2 (TERF1 interacting nuclear factor 2)
- UBTD1 (ubiquitin domain containing 1)
- CTDP1 (CTD phosphatase 1)
- BCL9 (BCL9 transcription coactivator)
- MXRA8 (matrix remodeling associated 8)
- NDE1 (nudE neurodevelopment protein 1)
- NUDT1 (nudix hydrolase 1)
- REEP4 (receptor accessory protein 4)
- SREK1IP1 (SREK1 interacting protein 1)
- KIF13B (kinesin family member 13B)
- CSGALNACT1 (chondroitin sulfate N-acetylgalactosaminyltransferase 1)
- MOXD1 (monooxygenase DBH like 1)
- FLCN (folliculin)
- GABBR1 (gamma-aminobutyric acid type B receptor subunit 1)
- TM7SF2 (transmembrane 7 superfamily member 2)
- CNGB3 (cyclic nucleotide gated channel subunit beta 3)
- DNAJC28 (DnaJ heat shock protein family (Hsp40) member C28)
- TRPM4 (transient receptor potential cation channel subfamily M member 4)
- ACAD10 (acyl-CoA dehydrogenase family member 10)
- PDGFRL (platelet derived growth factor receptor like)
- ZNF787 (zinc finger protein 787)
- MED15 (mediator complex subunit 15)
- PDZK1 (PDZ domain containing 1)
- VEGFB (vascular endothelial growth factor B)
- LPAR6 (lysophosphatidic acid receptor 6)
- ZNF124 (zinc finger protein 124)
- SLC43A1 (solute carrier family 43 member 1)
- AXIN1 (axin 1)
- TOMM22 (translocase of outer mitochondrial membrane 22)
- AAAS (aladin WD repeat nucleoporin)
- ERCC5 (ERCC excision repair 5, endonuclease)
- CHST2 (carbohydrate sulfotransferase 2)
- NME6 (NME/NM23 nucleoside diphosphate kinase 6)
- FAAP24 (FA core complex associated protein 24)
- MFSD11 (major facilitator superfamily domain containing 11)
- BMP15 (bone morphogenetic protein 15)
- TMEM260 (transmembrane protein 260)
- LY6G5C (lymphocyte antigen 6 family member G5C)
- BBOF1 (basal body orientation factor 1)
- HOXA1 (homeobox A1)
- SDC3 (syndecan 3)
- DBF4B (DBF4B-CDC7 kinase regulatory subunit)
- FMO4 (flavin containing dimethylaniline monoxygenase 4)
- AMT (aminomethyltransferase)
- SLC12A8 (solute carrier family 12 member 8)
- L2HGDH (L-2-hydroxyglutarate dehydrogenase)
- ARMC6 (armadillo repeat containing 6)
- XAB2 (XPA binding protein 2)
- AOPEP (aminopeptidase O (putative))
- KRT8P12 (keratin 8 pseudogene 12)
- IRF2BP1 (interferon regulatory factor 2 binding protein 1)
- CLCN5 (Cl-/H+ antiporter 5)
